Gene list: Rucaparib (phosphate)_COLO 205
Species: Homo sapiens
Database: Harmonizome dataset Tahoe Therapeutics Tahoe 100M Perturbation Atlas
Description: Rucaparib (phosphate) perturbation in COLO 205 cell line (Tahoe Therapeutics)
Set type: drug perturbation
Association: gene-drug perturbation associations by differential expression of gene following drug perturbation
Measurement: gene expression by RNA-seq

Increased expression (100):
ANXA2, GMDS, EXT1, B2M, ARHGAP26, FNDC3B, CHST11, SQSTM1, MACC1, EZR, MBNL2, NDRG1, LMO7, TPT1, GAPDH, RUNX1, P4HB, PRKCA, HLA-B, CCNL1, FTH1, SEC31A, RAB7A, FOS, GFPT1,
SPTBN1, RNF213, AHNAK, TRIO, MGAT5, STAT1, ITGA6, PABPC1, EGR1, TNFRSF10B, LPP, SPATA13, EPS8, ERO1A, EGLN3, ATP1B1, AREG, HLA-C, FNIP1, IRF1, ZMYND8, MSI2, P4HA1, AKAP13, BTBD9,
CANX, LYZ, UBC, IFI6, JUN, SLC2A1, SLC12A2, RRBP1, ENO1, CALR, NEDD9, TSC22D1, PDIA3, H1-0, PTMA, CALU, MXD1, GCLC, KLF6, GOLGA4, FNDC3A, AP3B1, TBC1D22A, INTS6, CXCL8,
SPAG9, POLR2A, NAMPT, FAT1, IGFBP3, SSH2, ATP2C2, SAMD4A, LOC112694756, CYP3A5, SEC61A1, MORF4L2, SNTB1, EPHB2, ATP11A, HSPA5, ERBIN, ZBTB20, ZNRF3, ZNF292, ERN1, STS, RAB1A, RPL35A, UBAC2

Decreased expression (100):
IFNGR1, NRIP1, B4GALT5, RNF43, NCKAP5, IL20RA, PHF3, CHD1, GPCPD1, MAP2K6, STK24, HIF1A, PLCB1, N4BP2L2, EPCAM, DDX17, ELF3, BPTF, TSHZ1, SH3GLB1, LUC7L3, CTNND1, ARGLU1, SPRED1, HNRNPH1,
MED13L, CAPRIN1, ZMYM2, PTP4A2, ZNF608, BICRAL, RPS2, GALNT2, SDCCAG8, SUPT20H, YAP1, CLYBL, PROS1, SMYD3, FAAH2, MAP3K5, PARP9, THOC2, PHC3, CCDC171, MAN1A1, GPATCH8, RPL21, GAPVD1, ENOX1,
YIPF4, FBXL20, TPTEP2-CSNK1E, WWC1, THUMPD2, TRAM1, DHX36, GBP2, MATR3, HGD, RBM25, AMMECR1, IL4R, ENC1, RNF111, ANTXR2, HECTD4, CALM2, ABCA5, AGO3, SERINC1, CCDC122, HADHA, KRIT1, SIPA1L3,
SACK1B, BNIP2, JMY, SETD2, RNASE7, SPOPL, PPP1R2, ARID4A, DCP2, ZDHHC17, HIPK3, PNPLA7, PAFAH1B1, STRN, AKAP11, KAT6B, MAP2K4, MAP3K1, ITSN2, STEAP2, MTA3, DDX6, ATP5F1C, TOX3, MAN2A1
